Organism: Homo sapiens
Source: Harmonizome dataset LINCS L1000 CMAP Signatures of Differentially Expressed Genes for Small Molecules
Set type: small molecule perturbation
Association: gene-small molecule associations by differential expression of gene following small molecule perturbation
Measurement: gene expression by L1000 assay

Increased expression (18):
- SLC3A1 (solute carrier family 3 member 1)
- BID (BH3 interacting domain death agonist)
- ATP10D (ATPase phospholipid transporting 10D (putative))
- EXT1 (exostosin glycosyltransferase 1)
- ISG15 (ISG15 ubiquitin like modifier)
- CCNA1 (cyclin A1)
- COMMD8 (COMM domain containing 8)
- PDP1 (pyruvate dehydrogenase phosphatase catalytic subunit 1)
- LOC100505650
- CNPY3 (canopy FGF signaling regulator 3)
- TPM2 (tropomyosin 2)
- IFITM1 (interferon induced transmembrane protein 1)
- EMX2 (empty spiracles homeobox 2)
- ZNF124 (zinc finger protein 124)
- 1060P11.3
- JCHAIN (joining chain of multimeric IgA and IgM)
- H1-2 (H1.2 linker histone, cluster member)
- ADGRG6 (adhesion G protein-coupled receptor G6)

Decreased expression (17):
ABAT, AK1, C3, CCDC86, CYP1B1, FGG, GAL, IGFBP4, IRS2, LRIG1, NFIB, PLEKHB1, PLTP, POSTN, SERPINA1, SERPINA3, SORD

Gene set: BRD-K42693031_-666_MCF7_6.0_h_10.0_um
